Organism: Homo sapiens
Source: Enrichr library LINCS L1000 Chem Pert
Set type: genes differentially expressed after treatment with a drug or compound
Resource: https://clue.io/

Up-regulated or higher (73):
ADM, ALDOA, ARAP2, ARMH3, ASB4, ASMTL, ATP1B1, CA12, CAST, CCL19, CDK10, CHD3, CLEC1B, CLSPN, COL4A6, CPD, CTSE, CXCR5, DICER1, DNAI2, DNMT1, DSP, ELK4, EXOSC4, FOXN3,
FSD1, GFUS, GMDS, HUNK, HUS1, IER3, IKBKB, IL6ST, IPPK, ITCH, ITGB1BP1, ITGB3, KBTBD2, KCND3, KCNJ14, KDM3A, KLHL27, KRT5, LAMC3, LIMCH1, LMAN2L, LOC339290, MAB21L1, MLEC, MOG,
MPZL1, MTCL1, MTHFD2, NPRL3, NQO2, OGT, P2RY13, PAFAH1B1, PCBD1, PGAM1, PGGT1B, PLA2G2E, PPBP, PPP2R5D, RAB5A, RNF167, SFRP1, SIGLEC8, SPICE1, TADA3, THPO, TXNRD1, YME1L1

Down-regulated or lower (66):
KIF18B, CHEK1, ACRV1, ST3GAL6, BBIP1, FDPS, CLDN7, ARHGAP33, CLPP, BCLAF1, NPFFR1, ZSCAN12, NPY, CREBZF, CCT8, ARPC4, B9D2, DHRS2, ARHGAP25, ICAM1, NR2F6, BCR, PDIA6, CD47, PMPCA,
NFIL3, GRK6, ZNF83, ZYX, APRT, ARHGAP35, REX1BD, CUL4B, CADM4, ADD3, TMEM109, ZNF821, EPB41L1, GNAO1, ADCY2, MAST2, BAHD1, PPWD1, PKP3, GRB10, ARMCX6, PNLIPRP2, IGFBP2, RARB, AFF3,
FGFR2, DFFB, DNAAF2, FADS3, CASP2, GPRASP3, CER1, ITGB3, EN1, ATP6V0C, CACNA1A, C6orf62, GAR1, ATXN10, PRB1, CASP1

Gene list: CPC005 A375 24H-dihomo-gamma-linolenic acid-10.0
